Set: BB-29-VD14_0.01uM
Species: Homo sapiens
Database: Harmonizome dataset NIBR DRUG-seq U2OS MoA Box Gene Expression Profiles
Description: Dose=0.01uM, N-(4-bromo-2,6-dimethylphenyl)hexanamide, Voltage-Gated K(V) 7.2 (KCNQ2) Channel Activators targeting KCNQ2, KCNQ3 (Novartis, 3601868)
Link: https://pubchem.ncbi.nlm.nih.gov/compound/3601868
Set type: drug perturbation
Association: gene-drug perturbation associations by differential expression of gene following drug perturbation
Measurement: gene expression by RNA-seq

Increased expression (7):
EIF4E2, TNRC18, MANBAL, SF3B6, EIF3M, MYL6, RRM2

Decreased expression (7):
NFKBIE, TGIF1, TFPT, RPAP1, STOM, RNF8, RUSC1
